Gene list: 5182598-868
Species: Homo sapiens
Database: Harmonizome dataset CMAP Signatures of Differentially Expressed Genes for Small Molecules
Set type: small molecule perturbation
Association: gene-small molecule associations by differential expression of gene following small molecule perturbation
Measurement: gene expression by microarray

Increased expression (100):
ABCB6, ABHD4, ADAM17, ADAM2, ADCK2, AKR1C1, AKR1C2, AKR1C3, ALDH4A1, ARHGEF10, ARIH2, ARTN, ATF3, BACH1, CACYBP, CBR3, CDK13, CDKAL1, CEACAM5, CHAC1, COA1, CRELD1, CTTN, CYP1A1, CYP1B1,
CYP4F11, DDIT3, DDIT4, DIO2, DNAJB1, DNAJB4, DND1, DOHH, DYRK1A, EDRF1, ETS2, FECH, FLJ42627, GCLC, GCLM, GNG4, GSPT1, GTF3C4, H3C2, HIPK2, HMOX1, HSPA6, INHBE, JUN, KIAA0894,
KLF9, KLHL24, LDLR, LLGL1, MAFG, MAP1B, MDM2, MED9, MIR22HG, MYO10, N4BP2L2, NOP16, NRP1, OGFR, OSGIN1, PAICS, PAPOLA, PDE12, PDLIM5, PGAP3, PIM1, PITPNM1, PLD2, PLXDC1, PPARD,
PRKDC, PSPH, REPS1, RGCC, SBNO1, SCAI, SENP3, SLC12A8, SLC20A2, SLC48A1, SLC7A11, STYK1, SYNM, TNFSF9, TRAK1, TRIB3, TRIM66, TXNRD1, UNKL, VLDLR, VPS53, ZBTB43, ZNF227, ZNF350, ZNF770

Decreased expression (99):
ABHD10, ADGRA3, AGPAT3, ARHGAP12, ARID5B, ARMCX1, ATP7B, B3GNT1, BAHCC1, BAMBI, BEX4, C3orf52, C6orf47, CARD8, CEP97, CHST7, CITED2, CLDN9, CLEC16A, CRYBG1, CTDSP1, DEPDC1, EFNB2, EHHADH, EPN3,
EXTL2, EYA2, FBXL2, GSTM1, HAUS6, HOXA5, HOXC6, HPF1, HTR1E, IFT140, INAVA, INHBB, ITPRID2, KLHL2, KRT15, LIMA1, LY6G5C, LYPD3, MANEA, MANSC1, MATK, MCCC1, MED23, MINDY1, MMD,
MMP15, MNS1, MPI, MT1HL1, NAV2, NMI, NPL, NTHL1, NUP62CL, P2RY2, PARD6A, PCOLCE2, PEX11A, PGCKA1, PKIA, PLD3, POGLUT2, PPP1R13L, PPP1R3C, PRICKLE3, PRKAB2, PRR15L, RIC8B, SAV1, SEC22A,
SEMA4D, SGK1, SGMS1, SLC2A10, SLC31A2, SMPDL3A, SOBP, SORL1, SP140L, SUPT3H, SYNJ2BP, TESK2, TGFB3, TMEM62, TNRC6B, TNS3, TRAF5, TRIM45, TRIM52, UNC13B, VAV3, WDR19, ZBTB10, ZNF22
